ZFP91
Homo sapiens, Harmonizome dataset CM4AI KOLF21J CRISPRi Gene Perturbation Atlas

ZFP91 zinc finger protein. The protein encoded by this gene is a member of the zinc finger family of proteins. The gene product contains C2H2-type domains, which are the classical zinc finger domains found in numerous nucleic acid-binding proteins. This protein functions as a regulator of the non-canonical NF-kappaB pathway in lymphotoxin-beta receptor signaling. Alternative splicing results in multiple transcript variants. A read-through transcript variant composed of ZFP91 and the downstream CNTF gene sequence has been identified, but it is thought to be non-coding. Read-through transcription of ZFP91 and CNTF has also been observed in mouse. A ZFP91-related pseudogene has also been identified on chromosome 2. [provided by RefSeq, Oct 2010] (NCBI Entrez Gene Database, 80829)

Set type: gene perturbation
Association: gene-gene perturbation associations by differential expression of gene A following perturbation of gene B
Measurement: gene expression by RNA-seq

Increased expression (247):
TRIM15, ADH1B, NEU4, ASPA, TNFSF13, GYPB, TRIM77, CXCL1, HAS1, GADL1, SLC22A13, PTH2, PAX9, CRB1, PON1, HGD, HORMAD1, BHLHE22, OSGIN1, GRXCR2, IL5RA, CCL5, BSX, USP50, C1orf141,
PNLDC1, CLCF1, ALDH8A1, EMCN, CYSRT1, DHRS9, TPH1, OR4E2, AREG, SLC22A6, RTP3, MYL5, MS4A15, SMIM9, CPB1, GMNC, LRRC61, B3GNT3, BFSP2, JCHAIN, LDHC, ICAM4, PPBP, SPMIP9, ASB9,
MAGIX, ABCA8, MLANA, DYNAP, PXDC1, LRRC71, PLEK2, OR10K1, RSPH4A, GPR33, H2BC1, LY6S-AS1, REELD1, ZNF593OS, CPHXL, TEX55, ALKAL1, PLPP4, ANKRD40CL, VSIR, CCR9, TCF23, NPFF, P2RY2, MS4A6E,
TPBGL, TMPRSS11D, RNF17, CST11, FGD2, SCG2, CTRC, LOC124909439, OR2A1, OAS2, GZMM, HAPLN2, NPNT, OR2AT4, PTP4A1, EDAR, NXPE4, MAP1LC3C, KLHL33, SPINK4, SPEF1, RGS8, CXCR6, AQP4, LYPD5,
HSD17B13, CST7, GP2, CYTH4, LCNL1, EDN1, CYP2D6, GRIN1, FNDC8, NPPA, GP1BB, ALDH3A1, KRT15, ANKRD61, ANKRD63, LHX9, SCNN1B, GSTA1, COL17A1, ALOXE3, MUC15, SI, COX6A2, SLC6A13, AKNAD1,
VAV1, DLX2, SPINK9, GPR68, CTSF, SLC52A1, SLC38A3, RNASE11, SMYD1, HSF5, CITED1, ADGRF5, SLC17A6, ANGPTL3, PDK4, ADAM29, RTN4RL1, TGM1, NAT16, CYP2W1, CLCNKA, LRRC39, HK3, FKBP1C, TCN1,
SCN3A, FOSB, SLFN12L, KIF4B, CACNG3, CHRDL2, ZNF474, EDN3, SERPINB3, GPRC6A, GSDMA, CEACAM20, GRAP2, C1R, ABCB1, CFAP52, SLC5A5, CHML, C1orf54, MMP25, NAB2, MMP19, CHMP2A, SLC39A6, REP15,
LAMC1, UHRF1, MTUS2, USO1, SNCG, GRIA1, ATP1B1, PAPSS2, BPHL, ADAMTS13, FLYWCH1, ZNF589, SDAD1, TANK, STKLD1, BARX1, IPO8, MOB2, APTX, LSM14B, RPUSD3, USP18, SCTR, ERFE, BTBD1,
EID1, ARRDC4, NUDT11, STAMBPL1, WDR64, EPHA10, CHST5, BDKRB2, ANKH, RGP1, MALL, ZNF581, MGAM, PPTC7, IGFLR1, TIA1, SCD5, SAMD13, AKR7A2, DCUN1D2, OTUB1, SRGAP1, WDR37, DNAJA2, ZC3H12A,
DNA2, CRKL, SLC35B1, APOBEC3G, APBB1, SLC25A27, GLA, HSPA8, SLC4A7, SPSB4, RXYLT1, TMEM220, CORO1C, SLCO3A1, NBPF12, RAB17, RAD17, ZNF502, CACTIN, PCBP4, RTF2, NFE2L2

Decreased expression (124):
- THSD1 (thrombospondin type 1 domain containing 1)
- IZUMO1 (izumo sperm-oocyte fusion 1)
- THPO (thrombopoietin)
- SV2B (synaptic vesicle glycoprotein 2B)
- CCDC92 (coiled-coil domain containing 92)
- TREH (trehalase)
- CDH12 (cadherin 12)
- SCN7A (sodium voltage-gated channel alpha subunit 7)
- FAM186B (family with sequence similarity 186 member B)
- CHRNG (cholinergic receptor nicotinic gamma subunit)
- MR1 (major histocompatibility complex, class I-related)
- AKAP14 (A-kinase anchoring protein 14)
- SP100 (SP100 nuclear body protein)
- TBC1D28 (TBC1 domain family member 28)
- GNAT2 (G protein subunit alpha transducin 2)
- SLC23A1 (solute carrier family 23 member 1)
- TAL2 (TAL bHLH transcription factor 2)
- MEI1 (meiotic double-stranded break formation protein 1)
- WFDC13 (WAP four-disulfide core domain 13)
- CLEC19A (C-type lectin domain containing 19A)
- EXOC3L1 (exocyst complex component 3 like 1)
- MAPK3 (mitogen-activated protein kinase 3)
- SPATS1 (spermatogenesis associated serine rich 1)
- GNRHR (gonadotropin releasing hormone receptor)
- MYADML2 (myeloid associated differentiation marker like 2)
- HLA-G (major histocompatibility complex, class I, G)
- RTL5 (retrotransposon Gag like 5)
- GDPD3 (glycerophosphodiester phosphodiesterase domain containing 3)
- COL9A2 (collagen type IX alpha 2 chain)
- H2BC8 (H2B clustered histone 8)
- SLC17A8 (solute carrier family 17 member 8)
- IL1R1 (interleukin 1 receptor type 1)
- MLIP (muscular LMNA interacting protein)
- GDF6 (growth differentiation factor 6)
- ARMCX5-GPRASP2 (ARMCX5-GPRASP2 readthrough)
- CIMAP1D (CIMAP1 family member D)
- PTPN20 (protein tyrosine phosphatase non-receptor type 20)
- CFAP119 (cilia and flagella associated protein 119)
- IGFBP5 (insulin like growth factor binding protein 5)
- CATSPER4 (cation channel sperm associated 4)
- FCHSD1 (FCH and double SH3 domains 1)
- SF1 (splicing factor 1)
- EDA2R (ectodysplasin A2 receptor)
- C19orf25 (chromosome 19 open reading frame 25)
- EIF4E (eukaryotic translation initiation factor 4E)
- MAFB (MAF bZIP transcription factor B)
- CHRNA4 (cholinergic receptor nicotinic alpha 4 subunit)
- ZNF524 (zinc finger protein 524)
- RDH5 (retinol dehydrogenase 5)
- COPZ1 (coat protein complex I subunit zeta 1)
- MACC1 (MET transcriptional regulator MACC1)
- SLC14A2 (solute carrier family 14 member 2)
- GABRE (gamma-aminobutyric acid type A receptor subunit epsilon)
- FIGN (fidgetin, microtubule severing factor)
- CBR3 (carbonyl reductase 3)
- ZNF565 (zinc finger protein 565)
- RNF20 (ring finger protein 20)
- CC2D2A (coiled-coil and C2 domain containing 2A)
- NUCKS1 (nuclear casein kinase and cyclin dependent kinase substrate 1)
- PRX (periaxin)
- USP24 (ubiquitin specific peptidase 24)
- ARFGEF1 (ARF guanine nucleotide exchange factor 1)
- KCNAB2 (potassium voltage-gated channel subfamily A regulatory beta subunit 2)
- SUSD5 (sushi domain containing 5)
- SYVN1 (synoviolin 1)
- ZSWIM7 (zinc finger SWIM-type containing 7)
- SMOC1 (SPARC related modular calcium binding 1)
- AKR1C1 (aldo-keto reductase family 1 member C1)
- KANSL3 (KAT8 regulatory NSL complex subunit 3)
- NSMCE4A (NSE4A component of SMC5/6 complex)
- ARL15 (ARF like GTPase 15)
- CDHR4 (cadherin related family member 4)
- TMEM139 (transmembrane protein 139)
- VPS54 (VPS54 subunit of GARP complex)
- IL23A (interleukin 23 subunit alpha)
- PEX12 (peroxisomal biogenesis factor 12)
- CACNA1F (calcium voltage-gated channel subunit alpha1 F)
- ERO1B (endoplasmic reticulum oxidoreductase 1 beta)
- ZNF226 (zinc finger protein 226)
- ZNRF3 (zinc and ring finger 3)
- H4C1 (H4 clustered histone 1)
- CSPG5 (chondroitin sulfate proteoglycan 5)
- BLOC1S4 (biogenesis of lysosomal organelles complex 1 subunit 4)
- LYSMD3 (LysM domain containing 3)
- CCDC141 (coiled-coil domain containing 141)
- PROM1 (prominin 1)
- ACTN3 (actinin alpha 3)
- GNA11 (G protein subunit alpha 11)
- HSD17B2 (hydroxysteroid 17-beta dehydrogenase 2)
- RASD2 (RASD family member 2)
- TMEM253 (transmembrane protein 253)
- TNS2 (tensin 2)
- VILL (villin like)
- FKBP7 (FKBP prolyl isomerase 7)
- DNAAF11 (dynein axonemal assembly factor 11)
- ESRRG (estrogen related receptor gamma)
- ZNF408 (zinc finger protein 408)
- SORCS3 (sortilin related VPS10 domain containing receptor 3)
- C7orf78 (chromosome 7 open reading frame 78)
- MAP6 (microtubule associated protein 6)
- DPY30 (dpy-30 histone methyltransferase complex regulatory subunit)
- PARVB (parvin beta)
- PUS3 (pseudouridine synthase 3)
- ITPR3 (inositol 1,4,5-trisphosphate receptor type 3)
- HMGB2 (high mobility group box 2)
- RHBDL3 (rhomboid like 3)
- PLXDC1 (plexin domain containing 1)
- RNPC3 (RNA binding region (RNP1, RRM) containing 3)
- SLC5A12 (solute carrier family 5 member 12)
- TTC27 (tetratricopeptide repeat domain 27)
- SLC18A2 (solute carrier family 18 member A2)
- PRMT2 (protein arginine methyltransferase 2)
- TRAIP (TRAF interacting protein)
- CDA (cytidine deaminase)
- HAUS4 (HAUS augmin like complex subunit 4)
- ZHX2 (zinc fingers and homeoboxes 2)
- PRR11 (proline rich 11)
- GRM5 (glutamate metabotropic receptor 5)
- GTF3C2 (general transcription factor IIIC subunit 2)
- RBM41 (RNA binding motif protein 41)
- MEMO1 (mediator of cell motility 1)
- SNRPD1 (small nuclear ribonucleoprotein D1 polypeptide)
- PTDSS2 (phosphatidylserine synthase 2)
- TIGD7 (tigger transposable element derived 7)
